Gene list: Pasireotide (acetate)_HCT15
Species: Homo sapiens
Database: Harmonizome dataset Tahoe Therapeutics Tahoe 100M Perturbation Atlas
Description: Pasireotide (acetate) perturbation in HCT15 cell line (Tahoe Therapeutics)
Set type: drug perturbation
Association: gene-drug perturbation associations by differential expression of gene following drug perturbation
Measurement: gene expression by RNA-seq

Increased expression (100):
HSP90AA1, EEF1A1, KRT18, MKI67, RPS6, MYH9, NDRG1, ITGA2, KTN1, EZR, EIF4G2, TPM3, MT2A, POTEF, GOLGB1, ASPH, YBX1, TMSB10, AKAP12, PTMA, DSPP, TOP2A, EIF3A, HSPA8, KIF5B,
PABPC1, PPP1R15A, BRD2, HSP90AB1, YWHAZ, VEGFA, TPM4, PKM, H1-4, ACTG1, HNRNPU, ENO1, RPL3, AHNAK, TXNIP, KRT8, ERRFI1, GBE1, KRT19, EIF4G1, TAX1BP1, ITGA6, DST, CALM2, TPI1,
GOLGA4, EGFR, HNRNPA2B1, TJP1, PRKDC, BNIP3L, SUPT16H, EPRS1, ANXA2, S100A10, RRM2, FOS, TRIP11, RPS2, NUP50, DIAPH1, SFTPA2, TMF1, SRRM1, NOLC1, FAT1, SRRM2, CDCP1, PA2G4, SNX9,
SON, H1-2, RRBP1, CNBP, ITPRID2, ROCK2, ASPM, SERBP1, PCM1, RUNX1, AKAP9, HNRNPA1, ERC2, TOP2B, TLN1, HSPD1, DCBLD2, ASH1L, DNAJC5, ILF3, PLEC, SLK, STIP1, PHLDA1, RCOR1

Decreased expression (100):
- HSPA5 (heat shock protein family A (Hsp70) member 5)
- SCD (stearoyl-CoA desaturase)
- ERO1A (endoplasmic reticulum oxidoreductase 1 alpha)
- FDPS (farnesyl diphosphate synthase)
- RPS24 (ribosomal protein S24)
- NF1 (neurofibromin 1)
- DLG1 (discs large MAGUK scaffold protein 1)
- ARL6IP1 (ARL6 interacting reticulophagy regulator 1)
- CANX (calnexin)
- KDM4C (lysine demethylase 4C)
- TBC1D22A (TBC1 domain family member 22A)
- TMTC2 (transmembrane O-mannosyltransferase targeting cadherins 2)
- POLR2A (RNA polymerase II subunit A)
- CNOT2 (CCR4-NOT transcription complex subunit 2)
- EIF1 (eukaryotic translation initiation factor 1)
- RAD51B (RAD51 paralog B)
- FTL (ferritin light chain)
- PCBP2 (poly(rC) binding protein 2)
- ASNS (asparagine synthetase (glutamine-hydrolyzing))
- SLC25A36 (solute carrier family 25 member 36)
- MBD5 (methyl-CpG binding domain protein 5)
- PNISR (PNN interacting serine and arginine rich protein)
- WSB1 (WD repeat and SOCS box containing 1)
- UBC (ubiquitin C)
- VCL (vinculin)
- CCNI (cyclin I)
- EEF2 (eukaryotic translation elongation factor 2)
- IMMP2L (inner mitochondrial membrane peptidase subunit 2)
- NAP1L1 (nucleosome assembly protein 1 like 1)
- TPT1 (tumor protein, translationally-controlled 1)
- SERINC5 (serine incorporator 5)
- ARF4 (ARF GTPase 4)
- MSMO1 (methylsterol monooxygenase 1)
- SPDYA (speedy/RINGO cell cycle regulator family member A)
- PAN3 (poly(A) specific ribonuclease subunit PAN3)
- APBB2 (amyloid beta precursor protein binding family B member 2)
- RPS27A (ribosomal protein S27a)
- TMEM41B (transmembrane protein 41B)
- BIRC6 (baculoviral IAP repeat containing 6)
- UBE2D3 (ubiquitin conjugating enzyme E2 D3)
- NPEPPS (aminopeptidase puromycin sensitive)
- RPLP0 (ribosomal protein lateral stalk subunit P0)
- RBPJ (recombination signal binding protein for immunoglobulin kappa J region)
- IARS1 (isoleucyl-tRNA synthetase 1)
- CXADR (CXADR cell adhesion molecule)
- RNF213 (ring finger protein 213)
- ARID4B (AT-rich interaction domain 4B)
- PIK3C2A (phosphatidylinositol-4-phosphate 3-kinase catalytic subunit type 2 alpha)
- BTBD9 (BTB domain containing 9)
- PRELID2 (PRELI domain containing 2)
- KIAA1217 (KIAA1217)
- FDFT1 (farnesyl-diphosphate farnesyltransferase 1)
- EXOC4 (exocyst complex component 4)
- ZFAND3 (zinc finger AN1-type containing 3)
- MLLT3 (MLLT3 super elongation complex subunit)
- DENND1A (DENN domain containing 1A)
- ANKHD1 (ankyrin repeat and KH domain containing 1)
- ADD1 (adducin 1)
- ZMYM2 (zinc finger MYM-type containing 2)
- AP3B1 (adaptor related protein complex 3 subunit beta 1)
- LDLR (low density lipoprotein receptor)
- RHOA (ras homolog family member A)
- KDM3A (lysine demethylase 3A)
- MAP3K2 (mitogen-activated protein kinase kinase kinase 2)
- UBAP2 (ubiquitin associated protein 2)
- SCARB1 (scavenger receptor class B member 1)
- ANKRD17 (ankyrin repeat domain 17)
- PUM2 (pumilio RNA binding family member 2)
- ZNF207 (zinc finger protein 207)
- WWC2 (WW and C2 domain containing 2)
- SQSTM1 (sequestosome 1)
- KHDRBS1 (KH RNA binding domain containing, signal transduction associated 1)
- ANK3 (ankyrin 3)
- USP3 (ubiquitin specific peptidase 3)
- SDCCAG8 (SHH signaling and ciliogenesis regulator SDCCAG8)
- BRWD3 (bromodomain and WD repeat domain containing 3)
- SAFB2 (scaffold attachment factor B2)
- INSIG1 (insulin induced gene 1)
- HOXB3 (homeobox B3)
- DYM (dymeclin)
- RABGEF1 (RAB guanine nucleotide exchange factor 1)
- OGA (O-GlcNAcase)
- VDAC1 (voltage dependent anion channel 1)
- PTPRK (protein tyrosine phosphatase receptor type K)
- AGAP1 (ArfGAP with GTPase domain, ankyrin repeat and PH domain 1)
- SLCO1B3 (solute carrier organic anion transporter family member 1B3)
- SEC31A (SEC31 homolog A, COPII component)
- PATJ (PATJ crumbs cell polarity complex component)
- INTS6 (integrator complex subunit 6)
- ZNF654 (zinc finger protein 654)
- RABGAP1 (RAB GTPase activating protein 1)
- TM9SF3 (transmembrane 9 superfamily member 3)
- SPIDR (scaffold protein involved in DNA repair)
- CBFA2T2 (CBFA2/RUNX1 partner transcriptional co-repressor 2)
- PPP1R10 (protein phosphatase 1 regulatory subunit 10)
- TDRD3 (tudor domain containing 3)
- SHROOM3 (shroom family member 3)
- ATG10 (autophagy related 10)
- GANAB (glucosidase II alpha subunit)
- HOOK2 (hook microtubule tethering protein 2)
